Organism: Homo sapiens
Source: Enrichr library Sciplex Drug Perturbation Signatures 2025
Set type: genes differentially expressed after treatment with a drug or compound
Resource: https://jaspar.elixir.no/

Up-regulated or higher (498):
COL4A5, PPDPF, RPS18, PRKG1, TEX264, TXNRD1, CST3, LURAP1L, GLUL, DFFA, ATP6V1F, CDK13, RPLP2, CXXC5, CHMP1A, RHOT1, SGPP1, RPL18, ACBD3, MYO1E, MDK, IDI1, NUCB2, HNRNPA0, PLXDC2,
MGP, NEDD8, ATP2A3, ZMIZ1, ENOX2, CSNK1G3, RPL35A, ZNF236, SLC25A43, RPL29, FBP1, RTN3, RHOQ, RPS21, PRSS8, CAMK1D, PLD3, UBXN4, DST, ATP1A4, NIPSNAP2, SMAD3, HS3ST3A1, RND3, MAP3K1,
GPC6, PACS1, MINDY3, ABCA5, OS9, MAZ, TMED10, RNF139, CLDN3, TPD52, SLC12A2, H1-10, LRSAM1, ATXN2, LYRM2, TMEM164, MYL6, PHLDA3, PKM, RPLP1, CA12, CADM1, ECE1, KRT18, RHOC,
TMSB10, NALF1, FHIT, RHOD, MYH14, ZCCHC7, DNASE2, RPS12, HS3ST5, RHOA, CLIC1, XBP1, STARD10, DPYD, IDH3G, ABCA3, TNRC18, HECTD2, EIF1, TULP4, STK38, SEPHS2, PLCXD3, PAPSS2, STK38L,
UBE2R2, RPL37, RXRA, MIDEAS, TUBD1, DOCK4, MYO5A, UBA1, ALCAM, MPP2, MEIS2, CEP112, SCD, MYO1B, DNMT3A, TACSTD2, ZNF804B, TXN2, PTPRG, RPS16, SMAD5, TUFT1, BMP7, ADNP, LPP,
RPS11, FRMD3, SRP72, LNPEP, PRUNE2, LGALS12, SBNO1, KIDINS220, NR2F2, VEZT, RABGAP1, TFF3, PSD3, GPATCH2, CLIC4, CKAP4, RAPH1, MECOM, DHCR7, COX7C, ADCY9, FXYD3, YIPF4, TMPRSS4, KAZN,
ERRFI1, ABI1, ASAP1, VPS72, DAAM1, PHF20, COX6A1, CYBA, ATP6V0D1, PATJ, EDF1, DSTN, MPG, FTH1, LYPD6, RPL12, STC1, RPL27, CMTM6, KRT8, CDC42BPA, YIPF6, SOX4, HIPK2, GAPVD1,
CDC14A, MAP2K5, PRKCA, ARSD, BCL7A, RPS5, CDYL2, TPM4, DIAPH2, ATRAID, ZNF703, RPS15, RPL7, CEMIP2, CYP24A1, CLDN4, N4BP2L2, RAPGEF1, FBXL5, PLXNA4, PITPNA, PTDSS1, MDM4, RBM14-RBM4, PCDHB16,
ACSL3, TCFL5, SSR4, PLPP1, RPL28, URI1, YIPF3, THADA, CTNND1, GULP1, SERINC5, QKI, TBC1D9, MMP16, RPL13A, INSIG1, CAPZB, NPC2, APBB2, AHNAK, CCSER1, KAT6B, AHCYL2, ELOB, PPIB,
STX18, TACC1, PRKCSH, NINL, RASEF, SYT1, LRIG1, PLCB1, RPLP0, UBL4A, EIF2B2, AGPAT2, ACTN1, GPRC5C, TRERF1, PRSS23, RPS10, EPB41L5, CPA6, ERGIC1, GOLIM4, CLTC, PTEN, ZDHHC7, CBX1,
RTN4, OAZ1, SATB2, TANC1, MDGA2, OPHN1, NPAS3, NBEA, S100A14, RPL15, FAU, COX5B, ZZZ3, SQLE, TMEM181, SYNGR2, CPLANE1, RSL24D1, BCAS1, SORCS2, PODXL, ARRB1, SLC44A2, ARHGEF3, TRIM33,
NIBAN2, DSTYK, FOXA1, MSI2, NHP2, MMAB, DDI2, RPS8, DNMBP, FAF1, CTNND2, EEF2, YWHAB, EEIG1, NBEAL1, HS6ST3, PLCB4, MAML3, CRABP2, SLC25A25, COMT, CA2, PRKD1, RACK1, TESK2,
ATP6V0B, BCAS4, BSG, ATOSA, MACROD2, LDLR, ATIC, DRAM1, AUTS2, RHBDD2, WWP1, SULF2, AMIGO2, COBLL1, PXDN, RPL30, ERBB4, RPL35, ITGAV, CAPN8, FAM117B, EXT1, ZHX2, PHLDA2, SH3D19,
RBM6, PPP1CA, RPL31, CCT4, FERMT2, RGS6, SFTPA2, RAB3GAP1, LARGE1, KDM5B, ARL15, ZNF385B, PRKCH, VAV3, CTNNA3, CYP20A1, RPS6, ASTN2, TRIM4, RAB6A, LATS2, COX7A2, CELSR2, GRN, USP12,
PLXND1, RPL19, CD59, RPS14, HSPB1, RPL38, NINJ1, PPM1D, MAST4, MORF4L1, EEF1A2, KTN1, S100A10, NDUFB9, FAM107B, KRT19, UBA52, SLC26A2, ENSA, ACLY, CERCAM, GPRC5A, LGALS3, MYL12A, LRCH1,
THBS1, TGFB2, ROBO1, BCAS3, HLA-A, RPL32, SIPA1L2, MEIS1, UBC, FGF12, LPGAT1, SDC4, TRPS1, DOCK8, ATMIN, ST8SIA6, GPATCH2L, DCTN1, MXD4, RPL7A, MAGED2, RPS27, PLEC, TGFBR1, SHISA9,
SLC38A2, AGR2, CLDN7, PARD3B, RPS29, PFDN4, LOC112694756, TOB1, SQSTM1, TBC1D5, THEM6, ARHGDIA, FGF13, ANKIB1, ZNF467, BCL2L1, WBP2, EEF1D, LITAF, ANXA2, PSMD5, PTMS, ORAI1, RPS17, RPS28,
RPL34, SPG11, GSK3B, YWHAZ, APRT, CAPNS1, CDPF1, B2M, RPS2, EPC1, GPHRA, CERS4, SLC37A3, DLC1, IGDCC3, MLXIP, ABHD2, PTPN4, CTSD, SLC25A1, PIEZO1, LMAN2, MRPL41, LY6E, SNF8,
SUMF2, CORO1B, NDUFB11, ERC2, CSRP1, TMBIM6, KMT2A, TPI1, RERE, TLN2, WIPF1, PRKAG2, SPDEF, ZDHHC14, CYB561, PALLD, UBE2Q2, CLU, DDIT4, LTBR, RPL37A, WWOX, MRPL13, SLC33A1, NUMA1,
ATG10, JMY, GPHN, ZKSCAN1, SH3BP5, B4GALT1, RPL8, SERF2, RPL18A, MCC, DNAJC13, RPS3, AHCYL1, GRB10, TPM1, OSGIN2, MAN2A1, GPAA1, ABL2, GRHL1, TIAM1, NRG3, TM9SF4

Down-regulated or lower (498):
IMMT, TET2, MED13, MRTFB, CEP55, EMC3, UBE2D2, ELP2, HSP90B1, RRP15, CHD9, MAPK1IP1L, PHC3, SYNE2, STARD7, KYNU, ZNF652, YLPM1, KDM2A, BUB3, KIAA1671, PCLO, TUBB, RBM12B, TNPO3,
IQANK1, TFDP2, IRS1, TRIM25, BICD1, THOC2, PITPNC1, ABTB2, AREG, AK1, GNAQ, CBX5, ACIN1, BIRC6, KNTC1, SUPT16H, MKI67, MYOF, FANCA, WAC, OXSR1, DSCAM, CTCF, OGT, TENM3,
SHANK2, TCF12, TUBA1B, FAM120A, ELOF1, GFRA1, RCOR1, GLYR1, RERG, DNA2, FAM193A, NMD3, SON, MICU1, CMIP, NUP210, SMURF1, NUCKS1, EMSY, FANCI, H2AX, HSPD1, TBL1X, INPP4B, MAST2,
EIF4G2, TOP1, ANKRD11, EIF4A1, HSP90AB1, AP3D1, CCM2, DDX46, MARCHF6, ACBD6, ERBIN, PPRC1, CAMSAP2, PRKRIP1, LRP1B, MALRD1, THSD4, QSER1, CDC123, MSH2, PLEKHF2, FBXL20, ASPM, ARHGAP35, SLC6A14,
HLA-E, NPLOC4, SIDT1, FHIP2A, IRF2BPL, MCU, SPTSSB, BMPR2, PRKCI, MACF1, ZNF91, RANBP10, INTS6, TRIM27, KIF5B, GNA12, RTN4RL1, SELENOI, MYB, BAG3, POGZ, CAPZA1, DENR, STX8, SRP54,
NOL8, CHD8, TAMM41, SNX29, AGAP1, TTC28, CDK19, AOPEP, SMU1, SRRM2, PPP6R3, DHDDS, BZW2, PRC1, MTHFD1, VAPA, MLYCD, CNOT10, PPM1G, STRN3, NDUFS1, KIF23, FLNB, ZMYND11, BRCA2,
ZFAND3, RBM39, ILKAP, ASH1L, TCERG1, TUT7, WASF2, FBXO11, FAF2, VKORC1L1, CCDC14, CUX1, SEMA3C, PIK3CB, BRI3BP, TMED3, AGO2, RBM8A, CCDC57, MYH9, ATL3, NCOA2, MICU2, LLGL2, BRAF,
SFMBT1, NFAT5, PTRH2, SLC6A4, CENPF, RRP36, SMC4, APPBP2, RREB1, FRYL, LRPPRC, PARP14, USP9X, TRIP11, ABL1, PABPC1, MAPK1, MESD, DIAPH3, TPR, SPECC1, SMARCC1, BRIP1, CSTPP1, SKI,
ARID5B, UBE2I, USP53, RBM25, SMIM44, ORC5, MB21D2, RNF216, MIS18BP1, PPP2R3C, PUM2, MED13L, ARID1B, IFI6, CCAR1, ZNRF1, HMGB1, UBE4B, SETX, TP53, GPATCH8, SEPTIN9, BPTF, ACTG1, SETD2,
FAM120B, STAT1, PLEKHA7, RB1CC1, DENND1A, TPX2, BOD1L1, DCDC2, NUP133, ARID4B, SIPA1L1, FKBP15, PTPN2, MASTL, ENOSF1, TEAD1, PRELID2, RFWD3, TENT2, IGFBP5, PTGES3, PBX3, BLTP2, SND1, STRBP,
NRDC, POLA1, SERPINA2, ZNF66, SYCP2, BDP1, PRLR, ZNF107, PTBP3, GLG1, SLC38A1, PAPOLA, TAF3, GAPDH, LUC7L3, ATL2, DYNLL2, SLC9A7, ZNF280D, NOL11, CENPP, LIN54, PRKDC, PARD3, KIF4A,
ZFP36L2, ESR1, SKP1, RBM10, UBE3D, TLN1, PARD6B, HDLBP, CPSF6, VPS45, ACTN4, ZNF638, LRBA, ZNF277, TMEM120B, USF3, VTI1A, GLCCI1, FOXK2, EEA1, KHDRBS1, UBE2K, SYTL2, PAN3, RAB10,
LRRC58, LDLRAD3, KPNA2, HIBADH, UBXN7, TLK2, GRID1, ARID4A, RALY, PRRC2B, DOP1B, USP7, PRPF6, ZC3H13, SDK1, CSE1L, ATAD2B, MAVS, PAFAH1B1, EMP2, ABHD11, TRRAP, INTS2, ATXN7L3B, BCL2,
AURKA, TMPO, TMEM87B, ZMYND8, RMND1, TAF1, COL5A1, TAOK3, SF3B3, EPN2, PCMT1, ZBTB7A, FGD4, XRCC6, KPNA1, HECW2, WDFY3, SMARCA4, LMNB1, PDE7A, BAZ1B, CHD4, KMT2C, DYNC1H1, MBD5,
OLA1, PMEPA1, CRK, INO80D, HERC2, NCOA6, DCAF7, SMYD3, BRCA1, HP1BP3, KIF20B, USP32, GABPB1, UBR2, CTTN, AQR, SRRM1, PKP4, LARS1, HACD2, MTPN, KMT2E, CEP128, DICER1, NUDCD3,
TPD52L1, KANSL1, SLX4IP, RPTOR, POLK, TAF15, CACNG4, MCFD2, CCDC170, RPS6KB1, MBTD1, RBL1, DDX24, POLR2A, ECHDC2, SIPA1L3, EPCAM, NFX1, YWHAE, PDSS2, SLC1A5, MSH3, PREX1, NAP1L1, SOS1,
PTPN1, NF2, GNA13, NCAM2, XPR1, CLIP1, SENP6, MAP4, MAP4K3, U2SURP, GNA14, RANBP17, ALG13, ATRNL1, RRM2, FNBP4, MYBL1, RPL4, PPIG, IQCK, GATA3, CREBBP, FMN1, ADIPOR2, ANLN,
TANC2, ZNF407, IQGAP1, PAIP2, BARD1, CFDP1, BAZ2B, PIGL, RABEP1, PRKCE, FUT8, SIN3A, NFIB, CENPK, HSP90AA1, PRR11, ADAMTS19, DOCK1, NUP153, MGAT5, NRCAM, DBF4, CDK17, SAP130, RANBP9,
LRIF1, EPB41L2, RBM47, PIK3C2A, BRD4, EVL, TBL1XR1, LCOR, ATAD2, WWP2, REST, REV3L, SCD5, PIK3R1, TOP3A, NUP160, NDUFAF6, SLC39A6, BRWD1, CEP89, NCOA3, SNX4, NCAPD2, SRSF4, TBCA,
LARP4B, MAP3K20, JARID2, PPP4R3A, EIF4G1, PPFIA1, KDM3B, FZR1, CCND1, IGF1R, MTCL2, KIF14, ARHGAP11B, KHDC4, OGA, PHF14, DIP2C, CKAP5, GLE1, SPIDR, PLK2, EIF4G3, DCAF10

Gene set: MCF7 TAZEMETOSTAT 10UM 24H
